Organism: Homo sapiens
Source: Harmonizome dataset Tahoe Therapeutics Tahoe 100M Perturbation Atlas
Set type: drug perturbation
Association: gene-drug perturbation associations by differential expression of gene following drug perturbation
Measurement: gene expression by RNA-seq

Increased expression (100):
TMSB4X, GOLGA4, XPO1, HSP90AB1, NAMPT, RBPJ, ERO1A, HSP90B1, ZNF292, TXNIP, HSPD1, SSBP2, NUP58, CCNL1, CRIM1, NPM1, QKI, HSPA5, EEF2, MATR3, KDM3A, PCBP2, HSPA9, BNIP3, GARS1,
CDC73, RPS2, CNOT6L, KMT2E, RNF145, SYNCRIP, BRWD1, PPP2R2A, FXR1, ITGB1, HMGB2, CSF1, DYRK1A, ECT2, MEF2A, CSDE1, EEF1A1, HDAC9, PNISR, TXNRD1, UBR5, SET, SMC3, ELOVL5, TFG,
UBA6, INPP4B, HNRNPU, NCKAP1, B2M, IBTK, GLS2, EIF4B, BNIP3L, MT2A, RAB6A, RNMT, TOP2B, HSPA4L, SRRM1, PPP1R15A, TAF1D, ANK2, ANP32B, RPL3, SFTPA2, KIF5B, PPP2R5E, ADAM9, FAM13A,
USP24, P4HA1, ZFC3H1, PREPL, PRRC2C, PPME1, MIS18BP1, PPP3CA, EVI5, OGA, ZMYM2, PTBP2, EZR, RYBP, SRRM2, LUC7L2, PTMS, RHEB, ARRDC3, DDIT4, PPP1CB, CASC3, DHX36, BCLAF1, PAQR3

Decreased expression (100):
GAPDH TPT1 PDE4D FOXP1 B3GALT1 RPL31 RPS23 BMP10 RPS13 ZMYND8 EGFR VCL PTMA ACTG1 PKM CPED1 RPLP1 RPL34 RPS6 RPL9 RPS29 RPL19 RPS25 AGAP1 IMMP2L
RPS8 RPLP2 RPL38 CCND1 TM4SF1 RPL35A RBMS3 RPL37A RPS24 RPS21 RPS27A NFE2L2 GLI3 S100A10 YWHAB S100A9 TUBB4B KPNB1 GBE1 RPS15 ASAP1 RPL8 SMYD3 CYB5B EFNA5
RPS11 EIF1 UGGT2 MYL12B CACNB4 NBEA VIM N4BP2L2 TAS2R14 RPL7A PITPNC1 RPS16 CUX1 INTS6 PRG2 CALM2 PTPRG NFAT5 TTC28 SEPTIN9 ANKRD17 OSMR ASPH MICAL2 NOP56
PSD3 HLA-B EXT1 RPLP0 RPL27A ALDH1A2 GNAQ IFI16 RPL15 RPS3 PRUNE2 SUPT3H DDX17 ATP1B3 RPL36A UQCRB RPL30 EEF1D BPTF TBCA GPATCH8 FUS MYO5C AHNAK ZSWIM6

Gene list: Osimertinib (mesylate)_SNU-1
Osimertinib (mesylate) perturbation in SNU-1 cell line (Tahoe Therapeutics)
